# Differentially Expressed Genes In Striatum Of Foxp1 KO Vs WT Mice GSE62718

Organism: Mus musculus
Source: Enrichr library HDSigDB Mouse 2021
Set type: gene signatures collected for Huntington's disease research
Resource: https://www.hdinhd.org/

Genes (458):
Ablim2 Acacb Ace Actn1 Actn2 Acvr1c Acvrl1 Acy1 Adamtsl5 Adarb1 Adcy8 Ago4 Akain1 Amz1 Angptl4 Ank1 Ankrd29 Ankrd34c Ano3 Arc Arg2 Arhgap10 Arhgap27 Arhgap33 Arhgdib
Arhgef15 Arid3b Arl4d Armh4 Arsj Asb11 Asb2 Asphd2 Atp10a B3gnt2 Bbs9 Bcat1 Bcr Bhlhe40 Btbd3 C1qtnf12 C2cd2l Cabcoco1 Cadps Calb2 Calcoco1 Camk2d Camk2n2 Cartpt Cass4
Cav2 Cbln4 Cbr3 Ccdc136 Ccdc141 Ccdc88c Ccn1 Ccne1 Ccng1 Ccno Cd83 Cdh12 Cdh8 Cdh9 Cdk14 Cdkn1a Cep128 Chdh Chrm4 Ciart Cish Clmp Clspn Cnr1 Cnst
Cntnap3 Coch Col11a2 Col17a1 Col4a3 Cpne5 Cpne7 Cracd Crh Crocc Crtac1 Csgalnact1 Cthrc1 Ctxn3 Cyp1b1 Dbp Dcc Dcn Ddit4l Ddo Ddx11 Dgat2 Dipk2a Disp3 Dkk2
Dleu7 Dmkn Dnah1 Dner Dpp10 Dpyd Dusp1 Dusp4 Ebf2 Edil3 Efcc1 Efr3a Egfl8 Egr2 Egr4 Ehbp1l1 Elavl2 Elavl4 Elfn1 Epb41 Epha10 Epha3 Epha5 Epor Eps8
Erbb4 Erf Esr1 Etnppl Evc2 Exph5 Fam107a Fam181a Fam222a Fam228a Fam241a Fam78a Fancb Farp1 Fas Fbln5 Fbxl16 Fbxo32 Fbxo34 Ffar3 Fgd4 Fgf10 Fgf12 Flna Flt3
Foxo1 Foxp1 Frmpd1 Fsbp Fxyd2 Fyb2 Gabra1 Gabrd Gabrg1 Gcnt2 Ggact Gjb6 Glra3 Glyctk Gmpr Gnai1 Gnb5 Gng4 Gpnmb Gpr155 Gpr22 Gprin3 Gpx6 Grb7 Hapln1
Hcn1 Hcrtr2 Hdac9 Hif3a Hipk4 Hmcn2 Homer2 Hpca Hrh3 Hs3st1 Hspa1b Hspa5 Htr2a Htr7 Ifit1bl1 Igf1 Igsf3 Igsf9 Ikzf3 Il17rc Il2rb Ildr2 Inf2 Isyna1 Itga11
Itga5 Itga9 Itpk1 Jag1 Jcad Jdp2 Junb Kcna4 Kcnab1 Kcnab3 Kcnb2 Kcnd3 Kcnh4 Kcnip1 Kcnip2 Kcnip4 Kcnj2 Kcnj3 Kcnk2 Kcnmb2 Kcnn2 Kcns3 Kcnt1 Kctd17 Kif17
Klc3 Klf16 Klhdc7a Klhdc8a Klhl1 Klhl14 Krt10 Krt12 Krt26 Krt9 Lancl3 Lifr Lin7a Lingo3 Lipa Lmo2 Lpl Lratd2 Lrch4 Lurap1l Luzp2 Lzts3 Magi1 Map3k6 Marchf1
Mctp2 Megf11 Megf9 Melk Mertk Minar1 Mreg Mtcl1 Muc3a Mxd1 Myo3b Myom3 Nab2 Napepld Ndst3 Necab2 Nectin1 Nefh Nefl Nek2 Nell1 Ngef Ngf Nhsl1 Nkrf
Nlk Nmbr Nmnat3 Nog Nostrin Npas4 Nr1d1 Nr4a1 Nrip3 Nrp2 Nrxn1 Ntng1 Nucb2 Nudt12 Nxph1 Odf4 Ogn Onecut2 Otof Oxgr1 Oxr1 Oxtr Palmd Paqr8 Pard6b
Pcdh19 Pcdh20 Pcdh8 Per1 Phactr2 Phex Phyh Pid1 Pip5k1b Pkib Pkp2 Pla2g7 Plcb4 Plcd4 Plch1 Plcxd1 Plcxd2 Pld5 Plin4 Pmepa1 Pnoc Pou3f1 Ppargc1b Ppfia2 Ppfibp1
Ppm1e Ppm1l Ppp1ca Ppp4r4 Prima1 Prkar2a Prkg2 Prr13 Prrt4 Ptch2 Ptgds Ptpn5 Ptprg Pwwp2b Qrfpr Rad51c Ralyl Ramp3 Rap1gap Rarg Rasd1 Rasgef1b Rasgrf2 Rbm38 Rcn1
Reln Rfx2 Rgs11 Rhou Ric8b Rin3 Rnf182 Rpe65 Rps12 Rps6ka4 Rreb1 Rxfp3 Ryr1 Ryr3 Samd3 Sap25 Sdf2l1 Sec14l1 Sec14l3 Sema3f Serpini1 Sertm1 Sez6 Sez6l Sh2d5
Shb Shisa2 Shisal1 Sipa1l2 Six4 Slc26a5 Slc38a5 Slc38a8 Slc6a13 Slc6a6 Slc8a1 Slc9a2 Slc9a9 Slco2a1 Slit2 Smim3 Smpd3 Sorcs2 Sox17 Spata2l Sphkap Spint1 Spmap2 Spp1 Spry2
Sptssb St8sia1 St8sia2 St8sia3 Stard10 Stard8 Steap2 Strn Stxbp6 Sult1a1 Synj2 Syt6 Tafa2 Tagln Tanc1 Tbc1d1 Tbc1d8 Tcerg1l Tcim Tdrp Tesc Tgfa Tgfbr3l Thbs3 Tmem108
Tmem132c Tmem196 Tmem200a Tmem200b Tmem200c Tmem252 Tmem65 Tmprss9 Tox2 Tpd52l1 Tpst1 Traip Trim11 Trim66 Trpc4 Tsc22d3 Tshz2 Ttc34 Tunar Ubash3b Unc5d Usp28 Vamp1 Vrk1 Vsnl1
Vwa7 Vwc2 Wnt5a Xrra1 Zbtb16 Zbtb7c Zbtb8a Zfyve28

Study: GSE62718
